# Bosentan (hydrate)_H4

Organism: Homo sapiens
Source: Harmonizome dataset Tahoe Therapeutics Tahoe 100M Perturbation Atlas
Set type: drug perturbation
Association: gene-drug perturbation associations by differential expression of gene following drug perturbation
Measurement: gene expression by RNA-seq

Bosentan (hydrate) perturbation in H4 cell line (Tahoe Therapeutics)

Increased expression (100):
HSP90AB1 SEMA5A ZC3HAV1 AKAP12 GBE1 EGFR COL6A3 HILPDA ZNF841 GRB10 CADM1 MMP12 HYCC1 FAM13A DTNA HELZ SLC2A3 ADAMTS6 IGFBP5 ADARB1 SRP54 ACBD3 ZNF160 FNIP1 ERRFI1
NPM1 IGFBP3 EYA1 ANKRD36 TNKS PDIA3 CD109 ATP13A3 ESYT2 ZCCHC7 GNAI3 JARID2 BNIP3L TMF1 NUP58 SUCO CXCL8 COG5 TFRC CEMIP AGAP1 FXR1 GPR173 RAB6A HERC3
FHIP1A ASCC3 PDIA6 LUC7L3 TMEM39A PDK3 TTC3 SDK1 GOLGA4 SEC23A PPP1R15A BNIP3 PDXDC1 SPTY2D1 BACE2 LYSMD3 NGLY1 CTNNA1 PMAIP1 PSMD14 KCNMA1 PIKFYVE CLEC1B DISC1 FN1
GSK3B CANX HNRNPDL EIF4G1 SEC24A NEDD4 HNRNPR NCK1 RLF PIK3C3 N4BP2L2 SCFD2 UACA COG6 MIMS1 CEP152 P4HA1 AATF ARHGAP21 SLC39A7 ABL1 DNAJC25 ELP2 AP1G1 LOX

Decreased expression (100):
- GAPDH (glyceraldehyde-3-phosphate dehydrogenase)
- FTL (ferritin light chain)
- MT2A (metallothionein 2A)
- CD44 (CD44 molecule (IN blood group))
- HSPA5 (heat shock protein family A (Hsp70) member 5)
- TGFBI (transforming growth factor beta induced)
- TMSB10 (thymosin beta 10)
- SLC7A11 (solute carrier family 7 member 11)
- VIM (vimentin)
- OSMR (oncostatin M receptor)
- FNDC3B (fibronectin type III domain containing 3B)
- ANXA2 (annexin A2)
- GLIS3 (GLIS family zinc finger 3)
- SMAD3 (SMAD family member 3)
- NDRG1 (N-myc downstream regulated 1)
- RPL28 (ribosomal protein L28)
- NAMPT (nicotinamide phosphoribosyltransferase)
- AHNAK (AHNAK nucleoprotein)
- ITGA2 (integrin subunit alpha 2)
- RTN4 (reticulon 4)
- ASPH (aspartate beta-hydroxylase)
- STK17A (serine/threonine kinase 17a)
- RPL35A (ribosomal protein L35a)
- LOC112694756 (uncharaterized LOC112694756)
- TXNRD1 (thioredoxin reductase 1)
- MT1X (metallothionein 1X)
- ACTN4 (actinin alpha 4)
- KYNU (kynureninase)
- EIF1 (eukaryotic translation initiation factor 1)
- SQSTM1 (sequestosome 1)
- RPS6 (ribosomal protein S6)
- VCL (vinculin)
- RPS8 (ribosomal protein S8)
- TRIO (trio Rho guanine nucleotide exchange factor)
- DGKD (diacylglycerol kinase delta)
- RPLP1 (ribosomal protein lateral stalk subunit P1)
- RUNX1 (RUNX family transcription factor 1)
- TNNC1 (troponin C1, slow skeletal and cardiac type)
- ATXN1 (ataxin 1)
- PKM (pyruvate kinase M1/2)
- MAP1B (microtubule associated protein 1B)
- RPL34 (ribosomal protein L34)
- RPS19 (ribosomal protein S19)
- WWTR1 (WW domain containing transcription regulator 1)
- EGR1 (early growth response 1)
- IGF2BP3 (insulin like growth factor 2 mRNA binding protein 3)
- TPT1 (tumor protein, translationally-controlled 1)
- KLF7 (KLF transcription factor 7)
- LPP (LIM domain containing preferred translocation partner in lipoma)
- SMURF2 (SMAD specific E3 ubiquitin protein ligase 2)
- TNS3 (tensin 3)
- RACK1 (receptor for activated C kinase 1)
- RPLP2 (ribosomal protein lateral stalk subunit P2)
- IMMP2L (inner mitochondrial membrane peptidase subunit 2)
- EXT1 (exostosin glycosyltransferase 1)
- FLNA (filamin A)
- NALF1 (NALCN channel auxiliary factor 1)
- SEC61G (SEC61 translocon subunit gamma)
- FUS (FUS DNA/RNA binding protein)
- PDE4D (phosphodiesterase 4D)
- RPL12 (ribosomal protein L12)
- RPL31 (ribosomal protein L31)
- TFPI (tissue factor pathway inhibitor)
- NCOA7 (nuclear receptor coactivator 7)
- HLA-B (major histocompatibility complex, class I, B)
- IL6ST (interleukin 6 cytokine family signal transducer)
- TUBB (tubulin beta class I)
- ANKRD11 (ankyrin repeat domain 11)
- ASNS (asparagine synthetase (glutamine-hydrolyzing))
- RPL37A (ribosomal protein L37a)
- PHF14 (PHD finger protein 14)
- RPS12 (ribosomal protein S12)
- PALLD (palladin, cytoskeletal associated protein)
- GNAS (GNAS complex locus)
- SLC6A6 (solute carrier family 6 member 6)
- TPM4 (tropomyosin 4)
- LGALS1 (galectin 1)
- TNFRSF10B (TNF receptor superfamily member 10b)
- SEMA3A (semaphorin 3A)
- ITGA3 (integrin subunit alpha 3)
- FTH1 (ferritin heavy chain 1)
- TAX1BP1 (Tax1 binding protein 1)
- RPLP0 (ribosomal protein lateral stalk subunit P0)
- EIF4A1 (eukaryotic translation initiation factor 4A1)
- TEAD1 (TEA domain transcription factor 1)
- MICAL2 (microtubule associated monooxygenase, calponin and LIM domain containing 2)
- RPS21 (ribosomal protein S21)
- ZBTB20 (zinc finger and BTB domain containing 20)
- HLA-C (major histocompatibility complex, class I, C)
- RPS11 (ribosomal protein S11)
- RPL9 (ribosomal protein L9)
- HNRNPA2B1 (heterogeneous nuclear ribonucleoprotein A2/B1)
- NEDD4L (NEDD4 like E3 ubiquitin protein ligase)
- SIPA1L1 (signal induced proliferation associated 1 like 1)
- RPS20 (ribosomal protein S20)
- RPL19 (ribosomal protein L19)
- VDAC1 (voltage dependent anion channel 1)
- LOXL2 (lysyl oxidase like 2)
- GARS1 (glycyl-tRNA synthetase 1)
- NAV3 (neuron navigator 3)
